Gene list: Midostaurin
Species: Homo sapiens
Database: Enrichr library Proteomics Drug Atlas 2023
Set type: proteins whose abundance changes after treatment with a compound
Resource: https://www.nature.com/articles/s41587-022-01539-0

Up-regulated or higher (143):
- TPGS1 (tubulin polyglutamylase complex subunit 1)
- NEB (nebulin)
- CBR3 (carbonyl reductase 3)
- GAS2L3 (growth arrest specific 2 like 3)
- TIPIN (TIMELESS interacting protein)
- TAPBP (TAP binding protein)
- MYL9 (myosin light chain 9)
- FBRSL1 (fibrosin like 1)
- NHS (NHS actin remodeling regulator)
- H1-4 (H1.4 linker histone, cluster member)
- ONECUT3 (one cut homeobox 3)
- PDCD4 (programmed cell death 4)
- DUSP4 (dual specificity phosphatase 4)
- TMEM39B (transmembrane protein 39B)
- TNFAIP1 (TNF alpha induced protein 1)
- KIF20A (kinesin family member 20A)
- GLMP (glycosylated lysosomal membrane protein)
- SYCP1 (synaptonemal complex protein 1)
- TPM4 (tropomyosin 4)
- RNF167 (ring finger protein 167)
- KLHL36 (kelch like family member 36)
- REPS2 (RALBP1 associated Eps domain containing 2)
- H1-2 (H1.2 linker histone, cluster member)
- PTPN21 (protein tyrosine phosphatase non-receptor type 21)
- ATF6B (activating transcription factor 6 beta)
- R3HDM2 (R3H domain containing 2)
- LMBRD1 (LMBR1 domain containing 1)
- F5 (coagulation factor V)
- NT5E (5'-nucleotidase ecto)
- RELB (RELB proto-oncogene, NF-kB subunit)
- NDFIP1 (Nedd4 family interacting protein 1)
- TP53 (tumor protein p53)
- IER5 (immediate early response 5)
- ENKD1 (enkurin domain containing 1)
- ZBTB38 (zinc finger and BTB domain containing 38)
- CDKN1A (cyclin dependent kinase inhibitor 1A)
- CDCA8 (cell division cycle associated 8)
- CBR1 (carbonyl reductase 1)
- PLEC (plectin)
- NR3C1 (nuclear receptor subfamily 3 group C member 1)
- CHMP1B (charged multivesicular body protein 1B)
- LAMA5 (laminin subunit alpha 5)
- ARHGAP44 (Rho GTPase activating protein 44)
- ABCA3 (ATP binding cassette subfamily A member 3)
- SIPA1L2 (signal induced proliferation associated 1 like 2)
- PRDM15 (PR/SET domain 15)
- HIPK2 (homeodomain interacting protein kinase 2)
- GSTA1 (glutathione S-transferase alpha 1)
- SLC15A4 (solute carrier family 15 member 4)
- ANKRD24 (ankyrin repeat domain 24)
- TNFRSF10B (TNF receptor superfamily member 10b)
- MAST2 (microtubule associated serine/threonine kinase 2)
- INO80D (INO80 complex subunit D)
- TMUB1 (transmembrane and ubiquitin like domain containing 1)
- H1-3 (H1.3 linker histone, cluster member)
- HBA1 (hemoglobin subunit alpha 1)
- VTN (vitronectin)
- LAMC2 (laminin subunit gamma 2)
- ACTA1 (actin alpha 1, skeletal muscle)
- TM7SF3 (transmembrane 7 superfamily member 3)
- BIRC5 (baculoviral IAP repeat containing 5)
- TRAF4 (TNF receptor associated factor 4)
- TSLIG3C (tRNA splicing ligase complex subunit 3C)
- HOXA7 (homeobox A7)
- ABHD4 (abhydrolase domain containing 4, N-acyl phospholipase B)
- ZSWIM9 (zinc finger SWIM-type containing 9)
- ZYX (zyxin)
- MEGF6 (multiple EGF like domains 6)
- OPTN (optineurin)
- MDM2 (MDM2 proto-oncogene)
- CDCA3 (cell division cycle associated 3)
- DKK1 (dickkopf Wnt signaling pathway inhibitor 1)
- DCDC1 (doublecortin domain containing 1)
- ZSCAN32 (zinc finger and SCAN domain containing 32)
- DLG5 (discs large MAGUK scaffold protein 5)
- CREBZF (CREB/ATF bZIP transcription factor)
- ALPK3 (alpha kinase 3)
- CLK2 (CDC like kinase 2)
- FDXR (ferredoxin reductase)
- TTC14 (tetratricopeptide repeat domain 14)
- LAMC3 (laminin subunit gamma 3)
- PLIN2 (perilipin 2)
- MARCKS (myristoylated alanine rich protein kinase C substrate)
- ZNF280B (zinc finger protein 280B)
- SEMA3C (semaphorin 3C)
- NEIL1 (nei like DNA glycosylase 1)
- APLP1 (amyloid beta precursor like protein 1)
- SPIN4 (spindlin family member 4)
- CYP24A1 (cytochrome P450 family 24 subfamily A member 1)
- GDF15 (growth differentiation factor 15)
- HJURP (Holliday junction recognition protein)
- TBX3 (T-box transcription factor 3)
- PHLDA3 (pleckstrin homology like domain family A member 3)
- HLA-F (major histocompatibility complex, class I, F)
- SCN11A (sodium voltage-gated channel alpha subunit 11)
- NFKB2 (nuclear factor kappa B subunit 2)
- TSPAN3 (tetraspanin 3)
- CTHRC1 (collagen triple helix repeat containing 1)
- COQ8A (coenzyme Q8A)
- PTP4A1 (protein tyrosine phosphatase 4A1)
- FAS (Fas cell surface death receptor)
- CD55 (CD55 molecule (Cromer blood group))
- CIT (citron rho-interacting serine/threonine kinase)
- PAQR4 (progestin and adipoQ receptor family member 4)
- FHIT (fragile histidine triad diadenosine triphosphatase)
- ZNF12 (zinc finger protein 12)
- CES2 (carboxylesterase 2)
- PDLIM3 (PDZ and LIM domain 3)
- H1-5 (H1.5 linker histone, cluster member)
- MISP3 (MISP family member 3)
- LAMA3 (laminin subunit alpha 3)
- IQGAP3 (IQ motif containing GTPase activating protein 3)
- CDK10 (cyclin dependent kinase 10)
- DOP1A (DOP1 leucine zipper like protein A)
- ABCB4 (ATP binding cassette subfamily B member 4)
- KIAA1210 (KIAA1210)
- CPN1 (carboxypeptidase N subunit 1)
- INCENP (inner centromere protein)
- CMIP (c-Maf inducing protein)
- ATF3 (activating transcription factor 3)
- F10 (coagulation factor X)
- CLK4 (CDC like kinase 4)
- MSANTD3 (Myb/SANT DNA binding domain containing 3)
- CLK1 (CDC like kinase 1)
- F2 (coagulation factor II, thrombin)
- SMAD2 (SMAD family member 2)
- IGFBP5 (insulin like growth factor binding protein 5)
- DDB2 (damage specific DNA binding protein 2)
- AURKB (aurora kinase B)
- TP53I3 (tumor protein p53 inducible protein 3)
- FUBP1 (far upstream element binding protein 1)
- FOSL2 (FOS like 2, AP-1 transcription factor subunit)
- SHROOM3 (shroom family member 3)
- PPP1R14C (protein phosphatase 1 regulatory inhibitor subunit 14C)
- ITGA1 (integrin subunit alpha 1)
- PLEK (pleckstrin)
- FLYWCH1 (FLYWCH-type zinc finger 1)
- RREB1 (ras responsive element binding protein 1)
- KLF4 (KLF transcription factor 4)
- KMT2B (lysine methyltransferase 2B)
- CNTNAP1 (contactin associated protein 1)
- NR4A1 (nuclear receptor subfamily 4 group A member 1)
- CD58 (CD58 molecule)

Down-regulated or lower (146):
- ZFP36L2 (ZFP36 like 2 zinc finger CCCH-type)
- AKAP11 (A-kinase anchoring protein 11)
- NES (nestin)
- RFK (riboflavin kinase)
- GALNT5 (polypeptide N-acetylgalactosaminyltransferase 5)
- UBE2H (ubiquitin conjugating enzyme E2 H)
- MYO10 (myosin X)
- TIAM1 (TIAM Rac1 associated GEF 1)
- LRFN1 (leucine rich repeat and fibronectin type III domain containing 1)
- CCNF (cyclin F)
- SH3RF1 (SH3 domain containing ring finger 1)
- ADGRF1 (adhesion G protein-coupled receptor F1)
- FDFT1 (farnesyl-diphosphate farnesyltransferase 1)
- KCNN4 (potassium calcium-activated channel subfamily N member 4)
- B4GALT5 (beta-1,4-galactosyltransferase 5)
- HEMK2 (HemK methyltransferase 2, ETF1 glutamine and histone H4 lysine)
- ERRFI1 (ERBB receptor feedback inhibitor 1)
- NGFR (nerve growth factor receptor)
- MIEF1 (mitochondrial elongation factor 1)
- RAPGEF5 (Rap guanine nucleotide exchange factor 5)
- JAG1 (jagged canonical Notch ligand 1)
- SPIRE1 (spire type actin nucleation factor 1)
- CASP2 (caspase 2)
- CDR2L (cerebellar degeneration related protein 2 like)
- DGKH (diacylglycerol kinase eta)
- PIK3C2B (phosphatidylinositol-4-phosphate 3-kinase catalytic subunit type 2 beta)
- ANKRD52 (ankyrin repeat domain 52)
- WWC3 (WWC family member 3)
- EPS8 (EGFR pathway substrate 8, signaling adaptor)
- PRSS8 (serine protease 8)
- TTLL4 (tubulin tyrosine ligase like 4)
- CDC25C (cell division cycle 25C)
- TOR3A (torsin family 3 member A)
- WBP2 (WW domain binding protein 2)
- SERPINE1 (serpin family E member 1)
- NCOA4 (nuclear receptor coactivator 4)
- STK4 (serine/threonine kinase 4)
- MICB (MHC class I polypeptide-related sequence B)
- CDC14A (cell division cycle 14A)
- CRTC2 (CREB regulated transcription coactivator 2)
- AMD1 (adenosylmethionine decarboxylase 1)
- GID8 (GID complex subunit 8 homolog)
- LIX1L (limb and CNS expressed 1 like)
- NKIRAS1 (NFKB inhibitor interacting Ras like 1)
- DNAJB12 (DnaJ heat shock protein family (Hsp40) member B12)
- RNFT2 (ring finger protein, transmembrane 2)
- HDAC7 (histone deacetylase 7)
- TSR2 (TSR2 ribosome maturation factor)
- RAB3C (RAB3C, member RAS oncogene family)
- STARD13 (StAR related lipid transfer domain containing 13)
- ZRANB1 (zinc finger RANBP2-type containing 1)
- PRAME (PRAME nuclear receptor transcriptional regulator)
- MELK (maternal embryonic leucine zipper kinase)
- SERPINC1 (serpin family C member 1)
- RPS6KA4 (ribosomal protein S6 kinase A4)
- B3GNT2 (UDP-GlcNAc:betaGal beta-1,3-N-acetylglucosaminyltransferase 2)
- PAIP2 (poly(A) binding protein interacting protein 2)
- CYP1A1 (cytochrome P450 family 1 subfamily A member 1)
- AP1S2 (adaptor related protein complex 1 subunit sigma 2)
- ZFAND5 (zinc finger AN1-type containing 5)
- AKR1C3 (aldo-keto reductase family 1 member C3)
- PRKCE (protein kinase C epsilon)
- DENND11 (DENN domain containing 11)
- SLC71A2 (solute carrier family 71 member 2)
- FPGS (folylpolyglutamate synthase)
- GEM (GTP binding protein overexpressed in skeletal muscle)
- SATB2 (SATB homeobox 2)
- KMT5A (lysine methyltransferase 5A)
- LGALS8 (galectin 8)
- RAB11FIP1 (RAB11 family interacting protein 1)
- SCD (stearoyl-CoA desaturase)
- IFITM3 (interferon induced transmembrane protein 3)
- GLCCI1 (glucocorticoid induced 1)
- HSBP1 (heat shock factor binding protein 1)
- FBXW8 (F-box and WD repeat domain containing 8)
- DNAJB14 (DnaJ heat shock protein family (Hsp40) member B14)
- RHPN2 (rhophilin Rho GTPase binding protein 2)
- RAB19 (RAB19, member RAS oncogene family)
- GRAMD1A (GRAM domain containing 1A)
- TOX2 (TOX high mobility group box family member 2)
- LYSMD3 (LysM domain containing 3)
- RHOBTB3 (Rho related BTB domain containing 3)
- PRKCD (protein kinase C delta)
- CLCN2 (chloride voltage-gated channel 2)
- PKN2 (protein kinase N2)
- VSIR (V-set immunoregulatory receptor)
- MCF2L (MCF.2 cell line derived transforming sequence like)
- PRKCQ (protein kinase C theta)
- IFFO1 (intermediate filament family orphan 1)
- CRIM1 (cysteine rich transmembrane BMP regulator 1)
- PHETA1 (PH domain containing endocytic trafficking adaptor 1)
- DUSP6 (dual specificity phosphatase 6)
- STYK1 (STY kinase 1)
- SYT1 (synaptotagmin 1)
- PCDH1 (protocadherin 1)
- CCND3 (cyclin D3)
- PRKACB (protein kinase cAMP-activated catalytic subunit beta)
- CADPS2 (calcium dependent secretion activator 2)
- TYRO3 (TYRO3 protein tyrosine kinase)
- MID1IP1 (MID1 interacting protein 1)
- STK3 (serine/threonine kinase 3)
- AHR (aryl hydrocarbon receptor)
- DIP2C (DIP2 acetate--CoA ligase C (putative))
- PROCR (protein C receptor)
- TRDMT1 (tRNA aspartic acid methyltransferase 1)
- TGFBR3 (transforming growth factor beta receptor 3)
- FMNL2 (formin like 2)
- PNPLA6 (patatin like domain 6, lysophospholipase)
- CDON (cell adhesion associated, oncogene regulated)
- NFKBIE (NFKB inhibitor epsilon)
- CCPG1 (cell cycle progression 1)
- GABARAPL2 (GABA type A receptor associated protein like 2)
- ODC1 (ornithine decarboxylase 1)
- UBE2C (ubiquitin conjugating enzyme E2 C)
- PRRG1 (proline rich and Gla domain 1)
- PAM (peptidylglycine alpha-amidating monooxygenase)
- TTN (titin)
- KLK6 (kallikrein related peptidase 6)
- HOXB4 (homeobox B4)
- FGFBP1 (fibroblast growth factor binding protein 1)
- ZCCHC2 (zinc finger CCHC-type containing 2)
- GSE1 (Gse1 coiled-coil protein)
- ZNRF1 (zinc and ring finger 1)
- CDR2 (cerebellar degeneration related protein 2)
- SNX29 (sorting nexin 29)
- SPTLC1 (serine palmitoyltransferase long chain base subunit 1)
- ALDH1A1 (aldehyde dehydrogenase 1 family member A1)
- SEMA7A (semaphorin 7A (JohnMiltonHagen blood group))
- MICA (MHC class I polypeptide-related sequence A)
- CYTH1 (cytohesin 1)
- ZNF417 (zinc finger protein 417)
- RBMS1 (RNA binding motif single stranded interacting protein 1)
- BCAR1 (BCAR1 scaffold protein, Cas family member)
- CDC42EP2 (CDC42 effector protein 2)
- OSER1 (oxidative stress responsive serine rich 1)
- REEP4 (receptor accessory protein 4)
- BCAR3 (BCAR3 adaptor protein, NSP family member)
- HOXB8 (homeobox B8)
- FAM53C (family with sequence similarity 53 member C)
- AAGAB (alpha and gamma adaptin binding protein)
- ARHGAP29 (Rho GTPase activating protein 29)
- MACC1 (MET transcriptional regulator MACC1)
- EIF2AK3 (eukaryotic translation initiation factor 2 alpha kinase 3)
- BAIAP2 (BAR/IMD domain containing adaptor protein 2)
- WWC1 (WW and C2 domain containing 1)
- N4BP1 (NEDD4 binding protein 1)
